Organism: Homo sapiens
Source: Enrichr library LINCS L1000 Chem Pert
Set type: genes differentially expressed after treatment with a drug or compound
Resource: https://clue.io/

Up-regulated or higher (124):
- AAK1 (AP2 associated kinase 1)
- ABR (ABR activator of RhoGEF and GTPase)
- ACO2 (aconitase 2)
- ADCYAP1 (adenylate cyclase activating polypeptide 1)
- ADH5 (alcohol dehydrogenase 5 (class III), chi polypeptide)
- ADRA1A (adrenoceptor alpha 1A)
- AKAP13 (A-kinase anchoring protein 13)
- ALMS1 (ALMS1 centrosome and basal body associated protein)
- APEH (acylaminoacyl-peptide hydrolase)
- ARID5B (AT-rich interaction domain 5B)
- ASB4 (ankyrin repeat and SOCS box containing 4)
- ASGR1 (asialoglycoprotein receptor 1)
- ASRGL1 (asparaginase and isoaspartyl peptidase 1)
- ATN1 (atrophin 1)
- ATP2B2 (ATPase plasma membrane Ca2+ transporting 2)
- ATP6V0E2 (ATPase H+ transporting V0 subunit e2)
- BAX (BCL2 associated X, apoptosis regulator)
- BLOC1S1 (biogenesis of lysosomal organelles complex 1 subunit 1)
- BMAL1 (basic helix-loop-helix ARNT like 1)
- C11orf71 (chromosome 11 open reading frame 71)
- C5 (complement C5)
- CALU (calumenin)
- CAPN10 (calpain 10)
- CBLL1 (Cbl proto-oncogene like 1)
- CCDC6 (coiled-coil domain containing 6)
- CCL25 (C-C motif chemokine ligand 25)
- CD84 (CD84 molecule)
- CDC20 (cell division cycle 20)
- CDH3 (cadherin 3)
- CDHR1 (cadherin related family member 1)
- CDK10 (cyclin dependent kinase 10)
- CFH (complement factor H)
- CGGBP1 (CGG triplet repeat binding protein 1)
- CMPK1 (cytidine/uridine monophosphate kinase 1)
- CPNE3 (copine 3)
- CTSB (cathepsin B)
- CYLD (CYLD lysine 63 deubiquitinase)
- CYP2R1 (cytochrome P450 family 2 subfamily R member 1)
- CYP3A43 (cytochrome P450 family 3 subfamily A member 43)
- DCLK1 (doublecortin like kinase 1)
- DNTTIP2 (deoxynucleotidyltransferase terminal interacting protein 2)
- DPM2 (dolichyl-phosphate mannosyltransferase subunit 2, regulatory)
- DSG2 (desmoglein 2)
- DTL (denticleless E3 ubiquitin protein ligase adapter)
- DYRK1B (dual specificity tyrosine phosphorylation regulated kinase 1B)
- ECEL1 (endothelin converting enzyme like 1)
- EDRF1 (erythroid differentiation regulatory factor 1)
- EI24 (EI24 autophagy associated transmembrane protein)
- EIF1AX (eukaryotic translation initiation factor 1A X-linked)
- EIF4B (eukaryotic translation initiation factor 4B)
- ERAP1 (endoplasmic reticulum aminopeptidase 1)
- ETV2 (ETS variant transcription factor 2)
- FBXL12 (F-box and leucine rich repeat protein 12)
- FBXO9 (F-box protein 9)
- GNAI2 (G protein subunit alpha i2)
- GOLGA2 (golgin A2)
- GRIN1 (glutamate ionotropic receptor NMDA type subunit 1)
- GTF2H2B (general transcription factor IIH subunit 2B (pseudogene))
- GYS1 (glycogen synthase 1)
- HCCS (holocytochrome c synthase)
- HESX1 (HESX homeobox 1)
- HIGD1B (HIG1 hypoxia inducible domain family member 1B)
- HIGD2A (HIG1 hypoxia inducible domain family member 2A)
- IDH1 (isocitrate dehydrogenase (NADP(+)) 1)
- IFNA2 (interferon alpha 2)
- IFNW1 (interferon omega 1)
- JUN (Jun proto-oncogene, AP-1 transcription factor subunit)
- KIAA0753 (KIAA0753)
- KLHDC8A (kelch domain containing 8A)
- LHCGR (luteinizing hormone/choriogonadotropin receptor)
- LOC440434
- LPAL2 (lipoprotein(a) like 2 (pseudogene))
- MAP2K2 (mitogen-activated protein kinase kinase 2)
- MEIS3P1 (Meis homeobox 3 pseudogene 1)
- METRN (meteorin, glial cell differentiation regulator)
- MPC2 (mitochondrial pyruvate carrier 2)
- MTMR7 (myotubularin related protein 7)
- MVB12B (multivesicular body subunit 12B)
- NBR1 (NBR1 autophagy cargo receptor)
- NCR3 (natural cytotoxicity triggering receptor 3)
- NQO2 (N-ribosyldihydronicotinamide:quinone dehydrogenase 2)
- NR0B1 (nuclear receptor subfamily 0 group B member 1)
- NR0B2 (nuclear receptor subfamily 0 group B member 2)
- NRP2 (neuropilin 2)
- P4HA2 (prolyl 4-hydroxylase subunit alpha 2)
- PGM5 (phosphoglucomutase 5)
- PKP3 (plakophilin 3)
- PLP1 (proteolipid protein 1)
- PLPBP (pyridoxal phosphate binding protein)
- PLXDC1 (plexin domain containing 1)
- PLXNA1 (plexin A1)
- PLXND1 (plexin D1)
- PODXL (podocalyxin like)
- POLR3F (RNA polymerase III subunit F)
- POU4F2 (POU class 4 homeobox 2)
- PRKAR1B (protein kinase cAMP-dependent type I regulatory subunit beta)
- PRKCI (protein kinase C iota)
- PRPSAP2 (phosphoribosyl pyrophosphate synthetase associated protein 2)
- PSORS1C2 (psoriasis susceptibility 1 candidate 2)
- PYCR1 (pyrroline-5-carboxylate reductase 1)
- RAD50 (RAD50 double strand break repair protein)
- REG1CP (regenerating family member 1 gamma, pseudogene)
- RFX1 (regulatory factor X1)
- RNASEH2A (ribonuclease H2 subunit A)
- SHB (SH2 domain containing adaptor protein B)
- SIKE1 (suppressor of IKBKE 1)
- SLC30A10 (solute carrier family 30 member 10)
- SMC1A (structural maintenance of chromosomes 1A)
- SORBS3 (sorbin and SH3 domain containing 3)
- SOS2 (SOS Ras/Rho guanine nucleotide exchange factor 2)
- STK39 (serine/threonine kinase 39)
- STX1A (syntaxin 1A)
- TAOK2 (TAO kinase 2)
- TJAP1 (tight junction associated protein 1)
- TPI1 (triosephosphate isomerase 1)
- TRIB3 (tribbles pseudokinase 3)
- TRIM13 (tripartite motif containing 13)
- TRPM3 (transient receptor potential cation channel subfamily M member 3)
- TUBB6 (tubulin beta 6 class V)
- VAPB (VAMP associated protein B and C)
- XPO7 (exportin 7)
- ZNF783 (zinc finger protein 783)
- ZNHIT2 (zinc finger HIT-type containing 2)
- ZNHIT6 (zinc finger HIT-type containing 6)

Down-regulated or lower (53):
- SMARCC1 (SWI/SNF related BAF chromatin remodeling complex subunit C1)
- ESRRA (estrogen related receptor alpha)
- MACF1 (microtubule actin crosslinking factor 1)
- EED (embryonic ectoderm development)
- ADRB1 (adrenoceptor beta 1)
- OLFML2B (olfactomedin like 2B)
- KNOP1 (lysine rich nucleolar protein 1)
- CD320 (CD320 molecule)
- ADRB3 (adrenoceptor beta 3)
- COL4A3 (collagen type IV alpha 3 chain)
- ETV6 (ETS variant transcription factor 6)
- CA4 (carbonic anhydrase 4)
- ALOX5 (arachidonate 5-lipoxygenase)
- CDC14A (cell division cycle 14A)
- XBP1 (X-box binding protein 1)
- CENPC (centromere protein C)
- VCAN (versican)
- ERAL1 (Era like 12S mitochondrial rRNA chaperone 1)
- DKC1 (dyskerin pseudouridine synthase 1)
- GUCY1A2 (guanylate cyclase 1 soluble subunit alpha 2)
- BDH1 (3-hydroxybutyrate dehydrogenase 1)
- HDAC6 (histone deacetylase 6)
- ARHGAP35 (Rho GTPase activating protein 35)
- CNIH1 (cornichon family member 1)
- EML3 (EMAP like 3)
- PRKACA (protein kinase cAMP-activated catalytic subunit alpha)
- SLC25A46 (solute carrier family 25 member 46)
- NOP14-AS1 (NOP14 antisense RNA 1)
- FASTKD1 (FASTK mitochondrial RNA regulator 1)
- ARHGAP26 (Rho GTPase activating protein 26)
- SMNDC1 (survival motor neuron domain containing 1)
- CLSTN1 (calsyntenin 1)
- PTK2 (protein tyrosine kinase 2)
- ASS1 (argininosuccinate synthase 1)
- EFNB1 (ephrin B1)
- LHX1 (LIM homeobox 1)
- CHMP6 (charged multivesicular body protein 6)
- CCL5 (C-C motif chemokine ligand 5)
- TBPL1 (TATA-box binding protein like 1)
- CTDP1 (CTD phosphatase 1)
- FLJ11292
- CTNNA1 (catenin alpha 1)
- EID1 (EP300 interacting inhibitor of differentiation 1)
- DPY19L2P2 (DPY19L2 pseudogene 2)
- PDLIM1 (PDZ and LIM domain 1)
- APBB2 (amyloid beta precursor protein binding family B member 2)
- ASMT (acetylserotonin O-methyltransferase)
- NRAS (NRAS proto-oncogene, GTPase)
- RITA1 (RBPJ interacting and tubulin associated 1)
- ACTL7A (actin like 7A)
- RMC1 (regulator of MON1-CCZ1)
- CDK1 (cyclin dependent kinase 1)
- ANK2 (ankyrin 2)

Set: CPC006 PL21 6H-perhexiline maleate-10.0
